Set: Olopatadine
Species: Homo sapiens
Database: Harmonizome dataset DeepCoverMOA Drug Mechanisms of Action
Link: https://pubchem.ncbi.nlm.nih.gov/compound/5281071
Set type: drug perturbation
Association: gene-small molecule associations by differential expression of gene following small molecule perturbation
Measurement: protein expression by mass spectrometry

High expression (100):
- SPATA2L (spermatogenesis associated 2 like)
- ZFP37 (ZFP37 zinc finger protein)
- PLCB4 (phospholipase C beta 4)
- SLC11A2 (solute carrier family 11 member 2)
- RARG (retinoic acid receptor gamma)
- ZNF624 (zinc finger protein 624)
- LMF1 (lipase maturation factor 1)
- CDK10 (cyclin dependent kinase 10)
- ZNF227 (zinc finger protein 227)
- TTLL4 (tubulin tyrosine ligase like 4)
- CARD8 (caspase recruitment domain family member 8)
- TICRR (TOPBP1 interacting checkpoint and replication regulator)
- NRP1 (neuropilin 1)
- FGD6 (FYVE, RhoGEF and PH domain containing 6)
- GPANK1 (G-patch domain and ankyrin repeats 1)
- NOTCH3 (notch receptor 3)
- SERAC1 (serine active site containing 1)
- C5orf34 (chromosome 5 open reading frame 34)
- PDE3B (phosphodiesterase 3B)
- CDKN3 (cyclin dependent kinase inhibitor 3)
- AMACR (alpha-methylacyl-CoA racemase)
- ZMAT5 (zinc finger matrin-type 5)
- TWSG1 (twisted gastrulation BMP signaling modulator 1)
- UBE2G2 (ubiquitin conjugating enzyme E2 G2)
- XRCC2 (X-ray repair cross complementing 2)
- ZNF431 (zinc finger protein 431)
- FERRY3 (FERRY endosomal RAB5 effector complex subunit 3)
- C9orf40 (chromosome 9 open reading frame 40)
- THBS2 (thrombospondin 2)
- ZNF367 (zinc finger protein 367)
- RPL36AL (ribosomal protein L36a like)
- CC2D2A (coiled-coil and C2 domain containing 2A)
- SCARA3 (scavenger receptor class A member 3)
- CKM (creatine kinase, M-type)
- ZNF460 (zinc finger protein 460)
- CRPPA (CDP-L-ribitol pyrophosphorylase A)
- CTSH (cathepsin H)
- TNFRSF1A (TNF receptor superfamily member 1A)
- E2F2 (E2F transcription factor 2)
- FKTN (fukutin)
- ZFP36L2 (ZFP36 like 2 zinc finger CCCH-type)
- TSR2 (TSR2 ribosome maturation factor)
- DOCK11 (dedicator of cytokinesis 11)
- MDM4 (MDM4 regulator of p53)
- HSCB (HscB mitochondrial iron-sulfur cluster cochaperone)
- PIP (prolactin induced protein)
- GTSF1 (gametocyte specific factor 1)
- SLC35A4 (solute carrier family 35 member A4)
- ENPP1 (ectonucleotide pyrophosphatase/phosphodiesterase 1)
- VCF1 (VCP nuclear cofactor family member 1)
- CLCN7 (Cl-/H+ antiporter 7)
- MPHOSPH9 (M-phase phosphoprotein 9)
- DKK1 (dickkopf Wnt signaling pathway inhibitor 1)
- ZBED6 (zinc finger BED-type containing 6)
- SYTL3 (synaptotagmin like 3)
- PUM2 (pumilio RNA binding family member 2)
- NEIL1 (nei like DNA glycosylase 1)
- ZNF729 (zinc finger protein 729)
- KMT2B (lysine methyltransferase 2B)
- SLC45A1 (solute carrier family 45 member 1)
- CYP2U1 (cytochrome P450 family 2 subfamily U member 1)
- ELK3 (ETS transcription factor ELK3)
- ZCRB1 (zinc finger CCHC-type and RNA binding motif containing 1)
- CPAP (centrosome assembly and centriole elongation protein)
- PDP2 (pyruvate dehydrogenase phosphatase catalytic subunit 2)
- SASH1 (SAM and SH3 domain containing 1)
- SATB1 (SATB homeobox 1)
- AEN (apoptosis enhancing nuclease)
- COMMD9 (COMM domain containing 9)
- COA5 (cytochrome c oxidase assembly factor 5)
- DNAJA1 (DnaJ heat shock protein family (Hsp40) member A1)
- OASL (2'-5'-oligoadenylate synthetase like)
- CEP72 (centrosomal protein 72)
- RNF115 (ring finger protein 115)
- TP73 (tumor protein p73)
- PPHLN1 (periphilin 1)
- KRT222 (keratin 222)
- EWSR1 (EWS RNA binding protein 1)
- PFN2 (profilin 2)
- LYRM7 (LYR motif containing 7)
- CCDC170 (coiled-coil domain containing 170)
- SMIM26 (small integral membrane protein 26)
- MOCS1 (molybdenum cofactor synthesis 1)
- CCNF (cyclin F)
- VRK1 (VRK serine/threonine kinase 1)
- DCAF17 (DDB1 and CUL4 associated factor 17)
- RNF170 (ring finger protein 170)
- RBL2 (RB transcriptional corepressor like 2)
- PAQR4 (progestin and adipoQ receptor family member 4)
- UBXN2A (UBX domain protein 2A)
- UPP1 (uridine phosphorylase 1)
- AHI1 (Abelson helper integration site 1)
- CEP63 (centrosomal protein 63)
- RNASEH2C (ribonuclease H2 subunit C)
- CCDC18 (coiled-coil domain containing 18)
- RNF6 (ring finger protein 6)
- GLRX2 (glutaredoxin 2)
- SLC6A9 (solute carrier family 6 member 9)
- CAB39L (calcium binding protein 39 like)
- CFAP58 (cilia and flagella associated protein 58)

Low expression (100):
TSPAN3, DNPH1, PIGL, ABCF1, LYSMD3, CD63, RPP25, B9D1, DUSP7, SBNO2, ACVR2A, PSMB10, APOBEC3G, PIGX, CENPL, EFCAB7, TMT1A, FAM171A2, DTD2, GPN2, MID2, TNFRSF10D, ABLIM2, FN1, PLCD1,
PLPP3, SLC67A1, UST, ABCD1, HSPA1L, NDFIP1, CASP10, PES1, ECHDC3, RNF149, FTH1, MAZ, POLR1H, CYP27B1, TMEM62, ZNF16, ELF3, ZDHHC8, SUSD1, MEGF8, ZNF337, CCNQ, ZNF513, HS6ST1, KLK7,
TNFRSF12A, IFITM3, NDFIP2, MDP1, TNFRSF21, RNF167, HIVEP2, ICOSLG, GGT1, LPIN3, S100A14, SPPL2B, MSL3B, CDA, ADGRF1, TNK2, PTK6, GNAZ, PHYH, KMT2C, TYRO3, ACTN4, MAF1, FLII, MED19,
ZDHHC9, IQGAP2, CCAR2, DUOX1, RAB27B, NAP1L1, LMBR1, ADIRF, NR1D2, CECR2, PCDH1, JRKL, OGFOD3, DDAH2, PER2, RCAN3, RFLNB, SAMD4A, PLD1, PRIMPOL, ATG4A, KLF3, NDRG2, MED31, R3HCC1L
